BD-69-XG81_1uM
Homo sapiens, Harmonizome dataset NIBR DRUG-seq U2OS MoA Box Gene Expression Profiles

Dose=1uM, Yuanhuacin, Protein kinase C alpha stimulator;DNA topoisomerase I inhibitor;PKC activator targeting PRKCA, TOP1 (Novartis, 6440205)

Link: https://pubchem.ncbi.nlm.nih.gov/compound/6440205
Set type: drug perturbation
Association: gene-drug perturbation associations by differential expression of gene following drug perturbation
Measurement: gene expression by RNA-seq

Increased expression (281):
MMP9, MMP1, TIMP1, ATP6V0B, CTSB, TGM2, PSMD2, MT2A, HMGA1, SELENOM, HRNR, KISS1, TNIP1, MMP10, SLC25A37, IL32, RANGAP1, CTSS, EFHD2, FKBP1A, IL4I1, SAA2, ARPC1B, MFSD2B, PSMG3,
HDAC5, RNASEK, TM4SF1, ID3, SPRR2D, ITPA, SCG5, AGTRAP, BIK, FBXL15, SYTL3, NFKBIA, PPP1R18, IL1A, CXCL8, PI3, MVP, PPIF, ATP5MC1, SSR3, ARPC4-TTLL3, ROBO4, LINC02762, SPHK1, ETV4,
MYEOV, TMEM205, DDX41, AUP1, ALPL, MMP3, FXYD5, UBA52, SERPINA1, RELB, ITGB5, TOMM34, TMEM132A, VPS25, SPNS1, IFITM3, RPLP2, PLAU, AMDHD2, CD44, OPTN, NEDD4L, ZNRD2, GPR176, CSF3,
HLA-A, DCDC2C, CD59, MRPS34, RPL35, RHOC, FAU, TPM2, TIMM13, BOP1, ARHGAP22, LAYN, ALG3, RUVBL2, MEAK7, MYL2, IPO4, LAMC2, CIB1, TTC9B, RPS15, SQSTM1, TSPAN4, NUDC, TRIM27,
NHP2, PFN1, OTOS, CCDC85B, PQBP1, RPS5, CCL3, RRP7A, SH2D5, CSNK1E, ATAD3B, EEF1AKMT4, PLEC, ENKD1, SHC1, TRAF1, CENPX, TAPBP, BCAP31, MICOS13, GSTO1, PLAUR, NME3, FASTKD4, AP2S1,
SOD2, PKMYT1, MAP7D1, SRPX, UPP1, RRP9, WWC1, IFRD2, ZNHIT1, RPL18A, TPST1, UQCR11, SNU13, CD63, VSTM1, NFKBIE, CLEC11A, CSF2, WDR54, KCNMA1, DCTPP1, ZC3H12A, FOSL1, PRR20G, NPDC1,
MBOAT7, SLAMF9, IRAK1, BEX2, CTSD, ESRRA, MCRIP1, GUK1, NPM3, TPGS1, WDR45, SH3BGRL3, CCNI, TRAP1, FOXD1, PHC2, SNX8, FIS1, FAM174C, PSMC3, YDJC, BIRC3, ZNF593, EIF3C, MAPKAPK3,
SF3B5, BOLA2B, SLC39A13, QSOX1, PPP6R1, LAPTM5, EIF5AL1, SMAGP, IER3, TMEM147, HGS, OAF, CD82, SNRPB, PES1, MS4A4A, EIF4EBP1, NCLN, TMSB10, ADRM1, NFKB2, KIFC3, POLD2, SRMS, MYDGF,
FHOD1, NNMT, TANK, LYPLA2, CLPP, LTB, TMEM258, DNPH1, GPANK1, EHBP1L1, TSTD1, MRPL12, CLMB, SDC4, ARL2, IKBKE, SEMA4A, PHB2, SSR4, GALE, PLPP2, CHTF18, ATP5ME, SCO2, DMAC1,
RGL2, PPP1R15A, TPD52L2, GRINA, ELOVL1, RPL36, SIGMAR1, TMEM160, COL22A1, DGKI, TTLL12, ELOB, HLA-E, MAP2K3, SYNGR2, NDUFB10, ESM1, SEMA7A, COX6B1, UBALD2, GMFG, TSPO, OXLD1, EDF1, PSMB5,
MRPL41, ACKR4, SUN3, TRIP6, APOBEC3B, NDUFS7, PRPF31, ATP6V0E1, REX1BD, PLA2G15, GSDMD, HMGA2, STK17B, SZRD1, POLR1D, ANO9, RHOF, NDUFV1, ASL, C19orf53, POLRMT, DDTL, PSME2, CORO7-PAM16, VEGFC,
ZDHHC24, CUEDC2, KRT18, PUS1, CCL2, SPATC1L

Decreased expression (324):
TMSB4X S100A10 TPM1 PDLIM1 CRABP2 KRT17 SPARC CRYAB COL16A1 HAPLN1 CXCL14 CLPTM1L PCLO MAGED1 ACKR3 FOXS1 KRT80 EDN2 GSTM4 LMCD1 METRNL PFDN1 ALOX5 RHOBTB3 TMEM37
CNN3 FSTL1 LOXL1 KRT75 IFFO2 GLS2 MARCKSL1 NDN MDK RHOB GSN RAB7B CPA4 ADGRG1 ST3GAL5 SMIM29 COL1A1 TAGLN TNNI3 MAB21L4 GADD45B DKK3 C8orf88 TINAGL1 GPRC5A
PKIB MAPK7 SALL2 MOB3B RCAN3 TUBB2A LAMA5 PARD6G CBX1 ZMIZ1 CHRAC1 SNAPC1 SDC2 LOXL2 GALNT2 RAB32 EDIL3 NPPB TMSB15B CLU RNF187 COBL GALNT17 HSPB1 FOLR2
NREP SOCS1 FXYD6-FXYD2 GLIPR2 MAGEF1 RAB11FIP4 SMAD7 MAP1B TIMP3 CALB2 AKIP1 RAB11FIP1 PLEKHG4 AP1M2 CRMP1 LONP1 NTM TUBB2B ERG28 ZNF404 MN1 RTL8C NEFL KIAA1671 PLEKHG4B
CA12 FBXO2 SH3BP5 LOXL4 SLC12A7 HMGB3 ABLIM1 NFIB PRAME HMGB2 DNAJC1 NOTCH3 AKIRIN1 FKBP9 ADI1 SERINC2 F2R SERPINH1 RARRES2 SERTAD4 AHNAK DUSP12 RBM5 FOXO6 ARL6IP1
TNNT2 DNAJB2 MUC3B PLPP4 OLFML3 JUND SCHIP1 NUP133 UBP1 ARHGEF40 CNPY4 GPC6 GP6 C1orf198 DYSF SDK1 MMP24 MTHFD2 NCK2 USP22 RSPO4 WASHC3 KDELR3 RNGTT NCF2
ZNF608 GNAS PHGDH CYTH3 SAE1 FYTTD1 ERLIN2 OSBPL10 APOLD1 RNF103-CHMP3 GID8 FDFT1 MRGBP TCP11L1 CCDC127 AJUBA TRIM44 PPIC DYNC1LI2 FERMT2 CDK2AP1 LMBR1 NR2F2 PIANP WNT11
COASY RNF150 GNAI3 SERF1A FHL2 MESD CD70 TUFT1 PXMP2 YWHAZ GNB1 CKAP5 EIF2AK1 ITPKA SORT1 SMPDL3B PKP4 MRPL33 DCHS2 SCD PDXK SGPL1 TCF7L1 PDE7A KANK2
CYB5A HNRNPC INTS14 PCGF3 EFEMP1 GRK5 NACA BICD2 HDAC3 PREX1 ZKSCAN5 NEURL1B HDDC2 PTMA DDIT4 LCK MAPK9 TUBB THRA EIF4E3 ZNF627 HIBADH UBE2O SELENOW GOLM1
PEBP1 CALM3 CBX5 GLI2 AGPS LITAF HNRNPD HTR1D LHPP PLAC8 RNPEP ADD3 STMN1 PYURF ZNF503 FLOT1 MAGEH1 NDRG1 COX11 FAM171A1 NXN ZNF511 NF2 RBM4 LOC102724023
TNS1 RBM4B EVL CRLF1 RIDA USP46 CEP70 WNT5A HR KLK6 THAP11 APLP1 MAPK8IP1 GPT2 COMMD2 CTSV CALD1 SEC13 DDAH2 YWHAH CENPU IREB2 UBE2S CDKN1C CACNB3
MAGEA8 B4GALNT4 MTMR4 HP1BP3 L1CAM EHD2 TPD52L1 LSP1 DAB2IP CDH2 MCF2L HAUS8 HINT3 PARP2 C5orf15 ARL3 CASP3 MOXD1 GTPBP1 SDC1 DHCR24 HUNK RTL6 B4GALT4 UBE2H
PHLDB2 IGSF3 DCP2 RNF111 ZFAND3 SFXN2 CHML CXXC5 TYSND1 BTBD7 ANKRD12 BLMH HOXC13 DNAJC9 TRIM26 GUCD1 TARDBP CDKN2D CENPA CCDC85C RIMS3 BMP4 ZC3H7A SH3BGRL
